AGTR1 knockdown 96h HA1E
Homo sapiens, Enrichr library L1000 Kinase and GPCR Perturbations

Set type: genes differentially expressed after knockdown, knockout, mutation or overexpression of the named gene
Resource: https://clue.io/

Up-regulated or higher (300):
LRRC1 PLA2G2E KATNA1 SLC38A10 MMP17 PRKAG2 INTS3 NQO2 EMC3 SLC27A3 ZNF343 CLDN14 SLC19A4P STK3 CCR4 SMNDC1 HSPA6 CD99 TMEM144 ERC1 SH2D3C SPATA7 AFDN-DT LZTR1 PIEZO1
TCP11 CYRIB CHRNA6 NEUROG2 PATJ GPR12 DSTYK TLE2 OR7A10 C8orf44 TIMM22 PRDM13 SIL1 RABEP2 SAYSD1 SLC34A1 MEGF6 ZNF175 CPSF1 EEF1AKMT2 HUWE1 AAK1 RPL10 WDR25 BCL2L1
SMR3B DDO TOX SPAG11A LOC100294145 NBR2 FDPS PDE4C KIAA0894 RAB32 ZC3H7B MAST2 COMT PTPRB OLFML2B MIA2 PEX1 BMP10 MFAP3L ABCD1 FAM50B C1QL1 CATSPERG ACTL6B LAMTOR2
MAML3 LOC100131532 GRM7 LOC100130741 BAIAP3 DAB1 STK16 CACNA1B PKIA TBX10 MMP11 DUS4L SLC22A8 KCND2 PRKAB2 ISG20L2 DHX34 TAF1D TESPA1 PRAMEF10 KRT12 LIMS3 PLAAT2 COQ3 TIMM44
SEPTIN11 NUDT13 RABGGTB CCZ1B PPP1R37 PRICKLE3 FZD9 ZKSCAN8 PJA1 CD1C CRYBA2 UGGT2 TBC1D8B GBP1 KIF4A TTLL3 NRL ADCY2 RCVRN IFNA21 NDST2 PCDHGA8 PAX4 FMO5 CLEC3B
SLC5A4 MGAT3 ZNF701 TEAD3 JHY HNF4G RNF19B PAX3 MED9 LATS1 LRRC3 PTGER1 KIAA0040 SCAMP4 ZSCAN2 VAV2 VAC14 SLC7A4 NRIP2 CRYBB3 ALPK3 CFAP46 GCKR IL23A MRM3
MMACHC CD1B BMP8B IL1RAPL2 DOCK9 SAMSN1 MBL1P B3GNT3 CACNA1D DUSP2 SYN3 C8ORF60 KXD1 TOX4 SUGP1 SLC66A3 DBT EBAG9 RNFT1 AGRP ALPK1 SLC2A4 PPP6R2 SEMA4C ADAMTSL4
GPR176 HTR7 PAEP CACNG5 MAFG RGSL1 KRT37 PLA2G5 RECQL5 MAGEC3 ATXN3L KCNB1 TNFSF11 ICAM4 TBC1D2B ZNF573 LOC100287483 RRP12 TACR1 LPIN1 SCRN3 MAPK4 SPINT3 NKX6-1 GSTT1
PAWR FOXE3 KANSL3 ADM2 MLN TREM1 GALK2 CSH2 LOC729164 ZNF407 DNAI1 CCAR2 EMX1 PACC1 PCGF1 COQ8B ZNRF4 OSBPL7 PRPH2 PRIM2 DNAJA3 SLC9A2 CFAP74 HCG9 TAF1B
PCDHB1 NRG1 MTNR1A SLC17A5 ZBTB6 TUB GABRR1 UBQLN4 KCNMB3 MAU2 ZNF611 PIN4 RREB1 CACNA1G CNTN2 MRPL34 MSRA PGS1 ZNF362 TNFSF10 KRT35 SEC14L5 METTL8 PDE6A ZMYND8
GPR75 NR6A1 KISS1 MIP KCNV1 ANKS1A LGI1 NAT8 RWDD1 MTOR GUCY2F FSCN2 TLN2 CCDC33 GRK4 PRSS50 PTPN1 KCNB2 C11ORF48 RBKS SPAG9 SCN3B RPE65 COL19A1 ZZZ3
ADORA3 MCF2 KCNA1 CLUHP3 RNF40 GRIA1 AOC2 VPS45 VAMP3 RNF24 ULK4 ADGRG3 GADD45GIP1 FZD8 VNN3P PITPNM3 CNTN6 TECPR2 TRIM2 EDAR MRM1 ST7L MAG CNNM2 OR2B6

Down-regulated or lower (300):
SRBD1, MPZL1, IL16, LRRC37BP1, MIA2, NRF1, RPL17, KBTBD4, CIAO1, S100PBP, ZFR, EIF3L, TIMELESS, ARHGAP5, LSM1, SCLY, NECTIN1, KPNA6, RPL14, NFKB1, NOX5, ITGB3, MSRB2, NOL10, POLQ,
WDR82, CCHCR1, IDUA, RBMX, BRD3OS, PCSK7, RORA, CRYGB, PDS5A, USP32, RAB22A, PANX1, RECK, PARL, OGDHL, ZNF528, POU6F1, GTF2F2, DBF4, FMO2, FHIT, CASKIN2, CDK13, DDX28, AVEN,
ARMH3, SNAPC2, FAM53B, ATOSB, SLC9A7, TXN2, RNF187, STX12, MTERF4, CDC42EP4, EZH2, DNM3, TRDMT1, MAPKAPK2, MAP2K2, ATF7, TUBB6, TSFM, UQCRC1, BRAF, SGCG, PFDN1, STK38, UBE4A, NR3C1,
HNRNPH1, RNF111, METAP2, FAM66D, CCDC51, ALDH3A2, VCX2, TLR8, CENPC, AREG, CPS1, WASF2, MKRN2, ZBED8, TERF2IP, EXOSC7, POLR2A, MCM3, C12orf43, CLU, KIAA0513, RPS6KA3, EMC6, DNAJC1, SCD5,
TRGV5, DDX23, URB2, PIWIL2, WDR4, KHK, KHSRP, KPNA1, PRKAG1, SNRNP35, SLC49A3, QTRT2, FKRP, IL11, TMA16, POLE, NDUFB11, RASAL1, PLA2G3, MAP3K9, CELSR3, GID8, LYZL6, OR2F1, ACAD10,
TGFA, MYF5, LOC100128640, LCE2B, KCNQ3, EPB41L5, LPCAT3, CLIP1, CUTC, VPS4A, PKNOX1, CRYGD, DPY19L1, POLG, PHC3, ADAM18, CAP1, EXOC6B, DDX17, RPL37A, CSTF1, PPARD, FGFR4, THOC7, UTP20,
SHPK, KLHL20, PA2G4, HERC3, COQ2, DHFR, SUPT5H, JAK1, CDK5R1, VAMP7, DHX8, UNG, PARD3, TXNRD1, KHDRBS1, SMARCC1, FASTKD2, ROR1, PIK3R2, SH3TC2, BUB1B, DDX43, UMPS, SUZ12, RNF6,
MEIS2, PRPF40A, LINC00588, ECE2, PRKAR1A, A2M, RETSAT, SPAG5, DHPS, RBPJ, PWP1, FASLG, LINC03124, MIS12, HJURP, SCAND2P, PHACTR1, EIF3D, ZNF79, ALK, PSG9, SPANXC, HNRNPM, GLUD1, MAPK1IP1L,
DKKL1, UBE2I, BAG1, ALG8, PITRM1, GRWD1, ZNF862, ABCB9, CREBBP, PCDHA3, NPPB, RPS14, ZNF236, CAMKK2, ZNF771, GPR45, PTPRF, NFATC1, PI4KB, BMAL1, AGTR2, KCNJ12, PDE3B, LILRA6, ATXN7L1,
FLNC, OPCML, NUP205, MEFV, PCBP4, RPL12, PAQR4, TEC, KLRD1, ALOX12B, FBXO38, UNKL, POLR2F, MAFK, ITPK1, FAIM2, SLC39A1, PTPRK, MAP2K1, CDK5R2, LRP8, SECISBP2L, DCAF8, ANAPC1, CENPM,
BLTP2, ANKRD34C, SVEP1, ROS1, SLC25A16, ZDHHC14, BCAP29, COX16, LARS2, ABTB2, IGF1R, MTMR14, QRICH1, TMEM43, FGGY, ZFAND1, SMG7, PTPN6, GREB1L, SPTBN4, STMN1, GABRA6, LILRA1, ST6GALNAC4, LIME1,
PTCH2, PPM1G, WAC, PDHB, PVT1, PTGER3, PRR3, AMPH, RTN2, SPHK2, DRICH1, RXYLT1, LGALS13, NELFA, SKIC8, DVL3, SMAD9, PCNA, SNX17, TPI1, NPAT, NXN, TCF25, HDGF, SFXN1
